Silenced gene: GALNT7
Species: Homo sapiens
Database: CM4AI KOLF21J CRISPRi Gene Perturbation Atlas, Harmonizome

Up-regulated genes (221):
A3GALT2, C8G, FOXA2, ASDURF, LY96, HDX, MAGEA2, CCDC27, SERPINB2, ATG5, OAS2, DSPP, CNTN3, NOX1, VTCN1, CETP, UCK1, CPB1, ANKRD30A, ABCA4, SLC6A2, ISLR, GOLGA8T, SLC16A13, NPLOC4,
SLURP2, EGR3, DIRAS2, FPR2, ZAP70, HPGDS, CXCR5, KNL1, H3C3, CCNI2, LTB4R2, ADAMTSL5, RNF183, USP42, PAX4, ZG16B, IL5RA, ADAT3, SMIM41, SMIM10L2A, PI16, RHCG, CARD9, PLA2G2C, GNA15,
TAS2R1, TWNK, ICAM2, ALDH3B1, RHEX, MOGAT3, SMIM35, RBMXL3, DUOXA1, SMTN, SLC6A9, ATP6V1E2, MC5R, XG, RBSN, LRFN1, KRTAP5-10, PTH, SUPV3L1, MORF4L2, PLPP4, OR52H1, LMAN2L, FZD7, CHD1L,
KLK2, FABP9, C8orf48, CAPN8, MS4A6E, CCDC121, OR51L1, USP34, NUGGC, C1orf232, PTDSS2, IQCF1, NLRP5, MRLN, URAD, NPC1L1, CBLN3, MYOM2, KCNJ9, SPACA5, ALOX15B, STARD8, SCGB1A1, CAPS, TREX2,
MYOM3, FABP1, HNF4A, FITM1, CIMIP2A, HLA-DQA2, MAP3K15, KIZ, CCND2, ZNF574, POLM, SPINK9, HHATL, OR5H2, PCDH8, ALPK3, NACA2, OR51M1, POU2F1, KCNV1, SIRPD, CFAP107, KLHL25, PMVK, LST1,
DMBX1, ANKRD53, NPBWR1, DZIP1L, C15orf62, MSLN, ANKS4B, PHLPP1, OR11G2, EPCIP, KRT81, MS4A4E, SMCO1, TAS2R13, FAM13B, DMRTA1, CCN6, GPR55, CXCL16, SLC10A5, CNR2, DSG1, GATA5, IL1R1, HRG,
BIRC3, APOH, TRIM15, PMCH, ALDOB, ZACN, OR4D9, TMEM119, FLI1, COX15, COXFA4L2, NKX2-2, COQ9, MS4A15, PPP1R3G, KCNQ2, PIK3R6, SERF1B, LOC102724877, ONECUT2, APOL3, CLDN11, ITGB2, ZNF627, TAS2R50,
TAGLN2, OR7D2, SLCO1C1, GPR101, TPSD1, ECT2, TIGD5, IL36R, SPMAP1, ASPDH, UGT1A9, TNNI1, STARD13, OASL, MSX1, NKAIN1, PLA2G4A, HNRNPAB, SOHLH1, FBXO30, TLCD4, GPR83, LYZL6, HNF1B, TNFRSF13B,
FAAP100, ZC4H2, C4BPA, SLC34A3, GBA3, MEIS3, PERM1, MIOX, LRRC73, GARIN6, SLC39A2, DNAJB13, SAMD15, AQP8, ZSCAN2, APC, TKTL1, TSNAXIP1, HEYL, GPBP1, SAG
